MGS40 Human skel muscle ctl v insulin sensitivity PMID 15687108
Homo sapiens, Enrichr library SysMyo Muscle Gene Sets

Study: PMID:15687108
Set type: genes differentially expressed in disease samples or models against controls
Resource: http://sys-myo.rhcloud.com/

Up-regulated or higher (20):
AKR7A2 AQP2 CCDC167 COQ10B CPLX2 DGKD FCAR FKRP IMPA2 KLHL1 LGSN PLBD1 RASL12 SERHL2 SH3GL3 SNX10 TNFRSF9 YPEL5 YTHDC2 ZNF442
